AZD1390_A-172
Homo sapiens, Harmonizome dataset Tahoe Therapeutics Tahoe 100M Perturbation Atlas

AZD1390 perturbation in A-172 cell line (Tahoe Therapeutics)

Set type: drug perturbation
Association: gene-drug perturbation associations by differential expression of gene following drug perturbation
Measurement: gene expression by RNA-seq

Increased expression (100):
- FBN1 (fibrillin 1)
- IGFBP3 (insulin like growth factor binding protein 3)
- SERPINE1 (serpin family E member 1)
- FLNA (filamin A)
- FLNB (filamin B)
- DCBLD2 (discoidin, CUB and LCCL domain containing 2)
- COL8A1 (collagen type VIII alpha 1 chain)
- GLIS3 (GLIS family zinc finger 3)
- ARRDC3 (arrestin domain containing 3)
- TNIP1 (TNFAIP3 interacting protein 1)
- SPARC (secreted protein acidic and cysteine rich)
- AKT3 (AKT serine/threonine kinase 3)
- SEPTIN9 (septin 9)
- COL1A2 (collagen type I alpha 2 chain)
- NHS (NHS actin remodeling regulator)
- EEF2 (eukaryotic translation elongation factor 2)
- MYH9 (myosin heavy chain 9)
- RUNX1 (RUNX family transcription factor 1)
- PSD3 (pleckstrin and Sec7 domain containing 3)
- AUTS2 (activator of transcription and developmental regulator AUTS2)
- ATP13A3 (ATPase 13A3)
- DPYSL3 (dihydropyrimidinase like 3)
- FNDC3B (fibronectin type III domain containing 3B)
- CD44 (CD44 molecule (IN blood group))
- C1D (C1D nuclear receptor corepressor)
- ZMIZ1 (zinc finger MIZ-type containing 1)
- GPC6 (glypican 6)
- ARL15 (ARF like GTPase 15)
- MSN (moesin)
- HIVEP3 (HIVEP zinc finger 3)
- ITGB1 (integrin subunit beta 1)
- EIF2AK2 (eukaryotic translation initiation factor 2 alpha kinase 2)
- RIPK1 (receptor interacting serine/threonine kinase 1)
- PLEC (plectin)
- SRRM2 (serine/arginine repetitive matrix 2)
- TPM3 (tropomyosin 3)
- L1CAM (L1 cell adhesion molecule)
- SLC22A23 (solute carrier family 22 member 23)
- SOD2 (superoxide dismutase 2)
- PODXL (podocalyxin like)
- RPL3 (ribosomal protein L3)
- RNF145 (ring finger protein 145)
- VEGFC (vascular endothelial growth factor C)
- ARHGDIA (Rho GDP dissociation inhibitor alpha)
- MPRIP (myosin phosphatase Rho interacting protein)
- CRIM1 (cysteine rich transmembrane BMP regulator 1)
- PCBP2 (poly(rC) binding protein 2)
- FAT1 (FAT atypical cadherin 1)
- SON (SON DNA and RNA binding protein)
- AP2M1 (adaptor related protein complex 2 subunit mu 1)
- EHBP1 (EH domain binding protein 1)
- THBS2 (thrombospondin 2)
- ABCC4 (ATP binding cassette subfamily C member 4 (PEL blood group))
- GLS2 (glutaminase 2)
- FRMD5 (FERM domain containing 5)
- HUWE1 (HECT, UBA and WWE domain containing E3 ubiquitin protein ligase 1)
- MX2 (MX dynamin like GTPase 2)
- YWHAQ (tyrosine 3-monooxygenase/tryptophan 5-monooxygenase activation protein theta)
- CLIC4 (CLIC family member 4)
- DDX60L (DExD/H-box 60 like)
- OAS3 (2'-5'-oligoadenylate synthetase 3)
- NCKAP1 (NCK associated protein 1)
- KLF7 (KLF transcription factor 7)
- TLE4 (TLE family member 4, transcriptional corepressor)
- TAPBP (TAP binding protein)
- NCOR2 (nuclear receptor corepressor 2)
- COL5A2 (collagen type V alpha 2 chain)
- TNRC6A (trinucleotide repeat containing adaptor 6A)
- EGLN1 (egl-9 family hypoxia inducible factor 1)
- SLC6A6 (solute carrier family 6 member 6)
- ENAH (ENAH actin regulator)
- ATXN1 (ataxin 1)
- SP3 (Sp3 transcription factor)
- SLC7A5 (solute carrier family 7 member 5)
- NOTCH2 (notch receptor 2)
- SSBP2 (single stranded DNA binding protein 2)
- LOXL2 (lysyl oxidase like 2)
- AFDN (afadin, adherens junction formation factor)
- KIFAP3 (kinesin associated protein 3)
- SHB (SH2 domain containing adaptor protein B)
- SVIL (supervillin)
- PARP9 (poly(ADP-ribose) polymerase family member 9)
- TXNIP (thioredoxin interacting protein)
- UAP1 (UDP-N-acetylglucosamine pyrophosphorylase 1)
- SBF2 (SET binding factor 2)
- PRRC2A (proline rich coiled-coil 2A)
- FCHSD2 (FCH and double SH3 domains 2)
- NFE2L1 (NFE2 like bZIP transcription factor 1)
- DENND5A (DENN domain containing 5A)
- MCL1 (MCL1 apoptosis regulator, BCL2 family member)
- KMT2D (lysine methyltransferase 2D)
- LAMB1 (laminin subunit beta 1)
- ZEB2 (zinc finger E-box binding homeobox 2)
- ANKRD36 (ankyrin repeat domain 36)
- NDRG1 (N-myc downstream regulated 1)
- ITPR3 (inositol 1,4,5-trisphosphate receptor type 3)
- DBN1 (drebrin 1)
- ATL3 (atlastin GTPase 3)
- NDST1 (N-deacetylase and N-sulfotransferase 1)
- IQGAP3 (IQ motif containing GTPase activating protein 3)

Decreased expression (100):
HSPA5, VIM, TMSB10, AKAP12, HSP90B1, CSTB, PTMA, AHNAK, CANX, S100A6, GAPDH, S100A10, MT2A, FN1, CDH13, TPT1, ADAMTS6, ABI3BP, HLA-B, MDM2, SQSTM1, IFIT3, TPM4, LMNA, SLC39A11,
RABGEF1, ANXA2, CAVIN1, IRF2BP2, RPL35A, LRRFIP1, FTL, LIMS1, SORBS2, RPS24, SLC38A1, RPS8, RPS6, CCND1, RPL37A, SAMD9, ABCA1, RPLP1, SEPTIN7, TMSB4X, CDC42EP3, RPLP2, ASPH, RPS6KA2, ARPC2,
ANKRD11, B2M, ZFP36L1, MACF1, RAB1A, ABL2, HS3ST3A1, SUCNR1, RND3, RPL34, ZMYND8, ENO1, SEC61G, LRRC17, S100A11, RPL23, HLA-C, YWHAZ, ISG15, MAP1B, COL5A1, IFIT2, EGFR, SH3BP5, E2F7,
IFI6, IFITM3, MYL12A, RPL12, RPL31, S100A4, RPL28, LGALS1, RPS14, CALR, ZC3HAV1, RPL26, MARCKS, GOLGA4, TAX1BP1, RPS27A, INSIG1, GOLGB1, RPS27, S100A9, SCD, RPL36, RPS19, RPL19, FLT1
